Gene set: Larotrectinib sulfate_SW 900
Species: Homo sapiens
Database: Harmonizome dataset Tahoe Therapeutics Tahoe 100M Perturbation Atlas
Description: Larotrectinib sulfate perturbation in SW 900 cell line (Tahoe Therapeutics)
Set type: drug perturbation
Association: gene-drug perturbation associations by differential expression of gene following drug perturbation
Measurement: gene expression by RNA-seq

Increased expression (100):
PTGS2 HMGA2 ITGA1 ITGA2 ABCA1 GBE1 DCBLD2 FNDC3B SQSTM1 TMEM156 CDH11 GLIS3 TRIO CD109 RUNX2 GRB10 FBXO32 EFNA5 RAI14 RB1CC1 GPC6 TBC1D8 TFPI NAMPT NRIP1
ETV6 PRELID2 HIF1A SLC20A1 B4GALT5 DOCK5 SMAD3 BICC1 CNIH3 TAS2R14 TPR AFDN ZBTB20 TTC28 TBC1D22A SMURF2 AKAP12 KLF7 FNIP1 ITGA3 ATXN1 MAP4K4 FAM20C PLCB1 TSC22D1
SHB NAV2 LRMDA KLHL24 CTSB NHS VCAN FHIT OSMR CENPF AGAP1 ETS1 IRAK3 WDR26 SMOX HS2ST1 CREBRF ESYT2 RICTOR MACF1 PCBP3 TAPBP MBD5 BAZ2B RERE
RAB31 PRKCSH MAML2 DST FBXL5 PLOD2 LOXL2 NTN4 DGKD PTBP3 UACA WDR33 ZFAND5 SKAP2 STAT1 FOXP1 ANO6 MYH9 TGFB2 ZEB2 FAM13A PHC2 HIPK2 ATP9A NR3C1

Decreased expression (100):
GAPDH HSP90B1 HSPA5 PTMA TMSB10 MT2A S100A6 FTL HLA-B VIM P4HB UBC HSP90AA1 RPS27A ENO1 CYP1B1 CANX S100A10 B2M RPS19 PABPC1 TPT1 HSP90AB1 RPLP1 ERO1A
PKM LMNA RPL31 CALR RACK1 CXCL8 RPL23 IER3 CALU RPL37A EXT1 ATP1B1 RPS6 RPL26 ASPH TXNIP RPS24 RPS12 RPS5 RPL9 LOC112694756 TPI1 POTEF RPL28 RPS25
RPL35A RPL8 RBPJ PDIA3 ACTG1 PHLDA1 WDR45B RPS29 RPS27 IFI27 EEF2 RPS21 FN1 ZSWIM6 RPS11 POLR2A RPL12 NUCKS1 S100A9 RPL19 HILPDA HMGA1 GNAS HLA-A ABL2
RPS8 YWHAZ RPS16 ARL6IP1 RPS20 EIF1 MKLN1 GFPT1 EIF4A1 RPL37 WSB1 PDIA4 RHEB RPL34 RPL30 NOP58 ARIH1 SPDYA ACBD3 RPLP2 LOC102724023 RPL36 TMSB4X LGALS1 EIF5B
